# amikacin-3233

Organism: Homo sapiens
Source: Harmonizome dataset CMAP Signatures of Differentially Expressed Genes for Small Molecules
Set type: small molecule perturbation
Association: gene-small molecule associations by differential expression of gene following small molecule perturbation
Measurement: gene expression by microarray

Increased expression (100):
ACADS ADAM7 ADGRG2 AFAP1 AKAP5 ALOX5 AP2A2 ATP8B2 B9D2 BAAT BAG4 BCL2L10 CA9 CATSPERZ CAV2 CCRL2 CHRNA6 CLCA1 COL6A1 CRYBG2 CSNK1G1 CTIF CYP3A5 CYP7B1 DDR1-DT
DICER1 DSC3 EFNA3 EGFR EPOR EPS8L1 FAM204A FAM224A FBXL7 FEZ2 FGFR1 GM2A GRK6 GRM7 GRPR HBS1L HDAC6 HTR4 IGHM IL11 IL1RN IL22 IMPG2 ITGAM JMJD4
KCNK5 KCNMA1 KMT2A KRT9 LCMT2 LILRA4 MAPK8IP3 MCOLN1 MEG3 MMP3 MSC MYL4 NCR3 NFIB NFKBIB NGDN OAZ3 OR2B6 PATZ1 PAX4 PCK1 PI4K2A PLEKHF1 PMS2P3 PRB1
PTCRA PTK2B RAB3A RIMS3 SAA4 SEMA3F SIGLEC7 STEAP4 SYNJ1 TAPBPL TBL1Y TBX2 TBXA2R TEF TGM2 TOR4A TRIM49 TSPAN9 TSPOAP1 UROD VWA5A ZNF442 ZNF76 ZNF862 ZSWIM1

Decreased expression (99):
ANKFY1 ANKRD2 AP1G2 ARHGDIB ARHGDIG ARL15 ARRB1 ARSB ATF3 BCL9 BICRA C11orf16 CA5BP1 CBLIF CBX7 CBX8 CD79B CEMIP CHAC1 CIDEC CLCN2 CMKLR2 CRELD1 CRIP1 CRLF1
CSTA CTDP1 CUL9 DHX35 EMSY ERN2 FADS2 FAM186A FLJ22184 FSTL3 GABRB2 GABRR2 GAMT GNAZ GPC3 HAMP HIRA HTR1E IRF1 IRF2BP1 KCNQ3 KIF13B KLK5 LAMB3 LONP2
LRP2 LY6D LYZ MACF1 MUC3A NEAT1 NOL6 NPFFR1 OLFML3 OR2F1 PALM PCDHB13 PCDHGB5 POMT2 PRICKLE3 QPCTL RAD54L2 RASSF1 REM1 RGS20 RNF121 SAYSD1 SCN1B SLC22A14 SLC26A2
SLC2A8 SLC3A1 SND1-IT1 STAG3L4 TESC TFAP4 TM6SF1 TMEM209 TMEM212 TTC17 TUT1 UNC119 UPK2 VEZT VGF VPS50 XAB2 YIPF3 ZBTB25 ZNF205 ZNF280D ZNF350 ZNF365 ZNF446
